MGS711 Murine age10wk heart aortic banding CHF1 Hey2 overexpression v control GSE13031
Mus musculus, Enrichr library SysMyo Muscle Gene Sets

Study: GSE13031
Set type: genes differentially expressed in disease samples or models against controls
Resource: http://sys-myo.rhcloud.com/

Up-regulated or higher (29):
Spmip6, Zfp653, Daxx, Trnau1ap, Ppp1r2-ps9, Ces1c, AA474331, Cp, Fam219b, Hddc3, Fbf1, Nhlrc3, Trap1, Sh3rf2, Ifit2, Alpk3, Ch25h, Nek3, Ggn, Tmsb15a, Drc8, Tmem198, Ift27, Cdx1, Inmt,
9130604C24Rik, Igfbp6, Prg4, Plin5
